# RASL12

Organism: Homo sapiens
Source: Harmonizome dataset CM4AI KOLF21J CRISPRi Gene Perturbation Atlas
Set type: gene perturbation
Association: gene-gene perturbation associations by differential expression of gene A following perturbation of gene B
Measurement: gene expression by RNA-seq

RAS-like, family 12.  (NCBI Entrez Gene Database, 51285)

Increased expression (226):
COLEC10, MILR1, GPR83, KLK7, CACNG2, CHI3L1, P2RY13, FLT3LG, GAD2, SLC26A3, ZBTB16, CAMK2A, AKR7L, ISM2, CEACAM16, SLC22A16, PLVAP, TMPRSS11F, ACSL5, GPR149, SPMIP7, MEIS1, CES4A, EVI2A, GOLGA8M,
CPLX1, COQ3, BTC, OR2A42, RAX, TMEM176B, RASSF6, PRICKLE4, ASPDH, LPA, SERPINA10, RXFP2, FBXL7, GAPDHS, PCDHB6, FOXA2, SPINK13, GUCY2F, TNFRSF4, ADGB, TNS4, RGPD3, GYPB, MUC20, SLC30A2,
LILRB3, SLC22A13, SMIM5, PAX6, SH2D6, DRICH1, RIMBP2, DLX4, SPDYE11, ABCG5, VWA5B2, SLC6A2, OVOL1, C7orf57, COX8C, C15orf62, KRT80, OR2T8, ADPRHL1, TYROBP, ROPN1B, H1-6, MYOCOS, CCDC198, GK3,
CFAP206, CFAP276, GREP1, LIPT2-AS1, CLDN22, RASAL3, OAF, SLC6A7, HTR6, CD6, FAM90A26, FAM3D, COXFA4L2, PVRIG, CAPN14, SLC35D2, NKX2-2, OAS1, POMC, CLDN5, CKM, SLC45A2, RNF113B, SLAMF6, WASL-DT,
FAM177B, VAX2, CYBB, ACSM1, SLC22A24, CPA3, FNDC9, LPAR5, TECRL, P2RX2, LRRC74B, APOL4, ANKRD20A1, GFRAL, LY6G5C, TFAP2B, EBF2, OAZ3, FAM163A, GCOM1, HHLA2, C11orf91, DQX1, DNAH12, APOC4,
RNF112, DPT, KCNK3, ALOXE3, VWA3B, EBF3, CDH17, SDR42E2, RGS8, KIF12, NLRP6, NLRP3, GALNTL5, GOLGA8T, ALOX12B, KCNK9, PLA2G2A, RBP4, SPDEF, IL23R, ABLIM3, ZNF396, FAM151A, SLC6A20, SOSTDC1,
SLX1A, NEUROD2, PADI1, SIDT1, TRAF3IP3, IFNE, CDH12, CREG2, RPS6KA3, NRXN1, POGLUT1, ZFAND3, VPS18, FHAD1, FHIP1A, BAHCC1, SIX1, TRPM2, SMAD2, BHLHE41, PAPPA2, NBPF8, COTL1, PIDD1, PREPL,
ZNF155, UBE2W, GPC2, SLC8A1, GABRD, CHPT1, TMC1, MAPK7, OSTF1, DSC2, NALF1, LDB2, ELP3, SHLD2, CHD1, PPIL3, ERC1, IFI30, ARAP2, NRG3, SART1, DCDC2C, AR, ATP9B, RUNDC3A,
RGS22, DEPP1, ZRANB3, ZFR, TWNK, KIF15, AK8, ZCCHC10, AVEN, ADM, WWC3, ARHGAP11B, RNF115, SUPT3H, ZNF569, CNRIP1, PCCA, IPO9, IGSF9B, ALG14, EPC1, FAT1, PSD, NUMA1, TNK2,
TRIM24

Decreased expression (144):
CD36, ETV2, IFIH1, TPPP, CNGA4, DKK2, ZNF385C, CX3CL1, KIAA2012, MAP10, RPL9, EEF1AKMT3, ZNF239, SRRM2, RPS6, EPAS1, CHEK1, RASL12, INTS13, ADAMTS18, DNAH10, ARSI, RNASEL, CPB2, SLC44A4,
ACKR3, VN1R1, TMEM132D, SERPIND1, DPPA3, PDCL2, FAM216B, SCNN1G, DNAJC12, SEL1L2, CDH22, EEF1A1, LGALS14, VCX3A, TFF3, BGN, ADCY4, ADAM12, ART4, CTSF, CAPN11, CRYBA4, NOL3, ABTB1, AIFM3,
RSPH10B, PGAM2, TMPRSS11D, TMPRSS11E, ARHGDIB, IZUMO1, NDUFV2, MCM6, GNPTAB, PLSCR1, LYSMD4, RAMP1, NYAP1, ERICH5, BANK1, TM9SF4, RABEP1, PCID2, FAM3C, CLCN7, SLC6A15, JARID2, RAB29, RPL13A, PEBP4,
MAGEL2, MZT2B, IER3, MDGA1, ZNF404, FSD2, CSGALNACT2, AKR1C1, BNIP3, NDUFA13, KAT14, FGD6, ATRAID, NDUFAB1, FPR3, TAFA1, SAPCD1, SLC39A1, ATIC, PPIG, FCSK, INSL3, LOC122526780, TOMM20L, SLC12A2,
LUZP2, UPF3B, PPM1K, EIF4A1, COA4, ERI1, SLC26A5, PNPT1, SRRT, RPS9, FTH1, TNNT2, TOR3A, SRSF3, DCTN5, VIPAS39, ELK1, CFTR, DPY19L4, RGS14, UQCRH, LPAR1, SHARPIN, ZNF599, ZNF343,
PRIM2, TUBA1B, LMNA, RPL23, FKBP3, ZNF85, AGRN, BGLAP, ZIK1, CPEB2, STEAP1, LETM1, POLR1G, FTL, COX4I1, RPS3, HEATR1, ZNF527, SLC5A6
